# GSE210476 9 V 3 RUTAECARPINE HUMAN

Organism: Homo sapiens
Source: Enrichr library RummaGEO DrugPerturbations 2025
Set type: genes differentially expressed after treatment with a drug or compound
Resource: https://rummageo.com/

Up-regulated or higher (26):
ABCC3, ACBD7, ACE, ALOXE3, ANKRD30BL, ANXA5, CATSPERQ, DOT1L, DRGX, F2RL3, FABP5, FKBP1C, GLRX5, MASP1, MECOM, OLFM2, PDLIM7, SERPINE1, SFPQ, SIPA1L2, SPDYE12, TAFA3, TDRD6, TECRL, TKTL1,
TUBB

Down-regulated or lower (17):
ADGB ATP13A4 C1QTNF5 CALB1 CD48 CFAP57 CYP4F8 DHCR7 FADS2 FMN1 LDLR LUZP4 MCTP2 OBSL1 SLC16A8 SPACA3 TNK1

Study: GSE210476
